LJP005 MCF7 24H-geldanamycin-10
Homo sapiens, Enrichr library LINCS L1000 Chem Pert

Set type: genes differentially expressed after treatment with a drug or compound
Resource: https://clue.io/

Up-regulated or higher (57):
- HSPA6 (heat shock protein family A (Hsp70) member 6)
- RGS1 (regulator of G protein signaling 1)
- HMGCR (3-hydroxy-3-methylglutaryl-CoA reductase)
- HSPA2 (heat shock protein family A (Hsp70) member 2)
- AKR1C1 (aldo-keto reductase family 1 member C1)
- NDRG1 (N-myc downstream regulated 1)
- CXCL8 (C-X-C motif chemokine ligand 8)
- WIPI1 (WD repeat domain, phosphoinositide interacting 1)
- GPNMB (glycoprotein nmb)
- BEX4 (brain expressed X-linked 4)
- FXR1 (FMR1 autosomal homolog 1)
- PLPP2 (phospholipid phosphatase 2)
- SECISBP2L (SECIS binding protein 2 like)
- RRAGD (Ras related GTP binding D)
- TWIST1 (twist family bHLH transcription factor 1)
- IFRD1 (interferon related developmental regulator 1)
- HSD17B11 (hydroxysteroid 17-beta dehydrogenase 11)
- PHGDH (phosphoglycerate dehydrogenase)
- FOLH1 (folate hydrolase 1)
- CRISP3 (cysteine rich secretory protein 3)
- TBX3 (T-box transcription factor 3)
- LCN2 (lipocalin 2)
- ABCC5 (ATP binding cassette subfamily C member 5)
- GABARAPL1 (GABA type A receptor associated protein like 1)
- KRT5 (keratin 5)
- RAP1GAP (RAP1 GTPase activating protein)
- FMOD (fibromodulin)
- NPTX2 (neuronal pentraxin 2)
- ENO2 (enolase 2)
- VAV3 (vav guanine nucleotide exchange factor 3)
- FOS (Fos proto-oncogene, AP-1 transcription factor subunit)
- HOXA5 (homeobox A5)
- KDM3A (lysine demethylase 3A)
- BAG3 (BAG cochaperone 3)
- SGK1 (serum/glucocorticoid regulated kinase 1)
- QPRT (quinolinate phosphoribosyltransferase)
- IGKV4-1 (immunoglobulin kappa variable 4-1)
- NEAT1 (nuclear paraspeckle assembly transcript 1)
- CPE (carboxypeptidase E)
- AKR1B10 (aldo-keto reductase family 1 member B10)
- KLHL24 (kelch like family member 24)
- NR4A2 (nuclear receptor subfamily 4 group A member 2)
- DUSP3 (dual specificity phosphatase 3)
- HMGCS1 (3-hydroxy-3-methylglutaryl-CoA synthase 1)
- FXYD3 (FXYD domain containing ion transport regulator 3)
- TRIM29 (tripartite motif containing 29)
- RGS4 (regulator of G protein signaling 4)
- SLC7A11 (solute carrier family 7 member 11)
- AKR1C2 (aldo-keto reductase family 1 member C2)
- TMEM45A (transmembrane protein 45A)
- HSPA1A (heat shock protein family A (Hsp70) member 1A)
- GDF15 (growth differentiation factor 15)
- PIR (pirin)
- CRYZ (crystallin zeta)
- DNAJB9 (DnaJ heat shock protein family (Hsp40) member B9)
- HERPUD1 (homocysteine inducible ER protein with ubiquitin like domain 1)
- HSPH1 (heat shock protein family H (Hsp110) member 1)

Down-regulated or lower (46):
AREG RAD51C PTGDS POLE2 INPP4B DHFR LAGE3 LOXL1 POLR3K JPT1 LGALS4 SPC25 SRSF6 EREG MREG TIAM1 GINS2 FAS DHRS2 MCM6 CSTA EFEMP1 RFC3 POLR2L TACC3
MRTO4 TIMM8B CCNA2 CAV1 EHD1 GPM6A EIF5A SNRNP25 MCM10 RANBP1 NFIB PXMP2 TLR4 NRIP1 RGS13 EZH2 CDC25A GLIPR1 TFF1 FEN1 NAT1
